Organism: Mus musculus
Source: Enrichr library RNAseq Automatic GEO Signatures Mouse
Set type: genes differentially expressed between conditions of a GEO RNA-seq study

Up-regulated or higher (250):
Abca1, Abcb1a, Acp7, Acsl6, Adamts17, Adap2, Adcy6, Agfg2, Agtr1a, Agtrap, Ankra2, Ankrd34b, Aoc3, Apobec1, Ar, Arap2, Arhgef10, Arl4c, Arpc5, Art3, Atp1b1, Atp2a3, Atxn1, B4galnt1, Bcl3,
Bmf, Bmp4, Btnl12, C1qtnf6, C2, Ca5b, Cacnb3, Cadps, Card14, Cblc, Ccdc68, Cd302, Cdh2, Ceacam16, Cldn11, Cldn23, Clock, Clstn1, Col4a3, Coro2a, Cpe, Crebl2, Crebrf, Csf1, Csf1r,
Cstdc2, Ctsc, Ctsf, Ctso, Cx3cr1, Cyp11a1, Cytip, Dct, Des, Diras2, Dpep1, Drp2, Drd4, Dusp3, Efhd1, Elmo1, Elovl5, Entrep1, Epas1, Erbb3, Esyt3, Fads1, Fads2, Fam124a, Fam135a,
Fbln5, Fgl2, Filip1, Frzb, Furin, Fyb2, Fzd1, Fzd5, Garnl3, Gas2l1, Glb1l3, Gna14, Gnai1, Gpd1, Gpr146, Gpt2, H2-Q10, Hacd3, Hao2, Hfe, Hmgcs2, Hr, Hrk, Hspa4l, Id2,
Iffo2, Il17ra, Inpp5d, Iqch, Itgbl1, Jam3, Kat2b, Kcnk13, Klf9, Klhdc8a, Klhl5, Lamb2, Larp1b, Lgmn, Limch1, Lingo2, Lipg, Lmo4, Lpar3, Lrp8, Lrpap1, Lrrtm3, Mageb16, Man2a1, Man2b1,
Mcf2, Mertk, Mgarp, Mier3, Mims2, Mmel1, Mrap, Mrc1, Msrb3, Mtmr1, Mxd4, Mybpc1, Myoz2, Ncmap, Nkx1-2, Npr1, Nt5e, Ntn1, Ntn4, Nxf3, Nxnl2, Oat, Os9, Pag1, Paqr8,
Pdxk, Pfkfb3, Phf21b, Phospho1, Pla2g7, Pla2r1, Plcd1, Plod2, Pltp, Podxl, Ppp1r3c, Ptger1, Ptgr1, Ptprb, Pvr, Pwwp3b, Pxn, Qpct, Rab11fip1, Rab34, Ralb, Rasl10a, Rassf2, Retreg1, Rgl1,
Rgs22, Rhpn2, Ric3, Rassf4, Rnf128, Rnf135, Rras2, Samd8, Scara5, Septin14, Sft2d2, Sp5, Sh3bgr, Sh3gl3, Shc2, Shc4, Simc1, Slc11a2, Slc12a4, Slc16a1, Slc19a2, Slc1a4, Slc20a2, Slc22a5, Slc25a21,
Slc27a6, Slc2a12, Slc34a2, Slc35f2, Slc41a3, Slc47a2, Slc52a3, Slc9a2, Slfn5, Sned1, Soat1, Sorl1, Sort1, Sprn, Spryd3, Srsf19, Stab1, Steap3, Stim1, Stk39, Suclg1, Susd3, Tceal3, Tdrp, Tent5d,
Tfr2, Tgfb3, Thsd7b, Tjp2, Tlcd1, Tmc7, Tmem117, Tmem255a, Tmem35a, Tmem65, Tmod3, Tmsb4x, Tpst1, Traf1, Trim7, Trp53inp2, Trpm3, Tspan17, Tubb3, Ugt1a6a, Uxs1, Wfdc9, Xpnpep1, Zbtb18, Zfp385b

Down-regulated or lower (250):
H1f5, Adh1, Map2, Plk4, Kif20a, Erbb2, Mafa, A730049H05Rik, Gen1, Mgst3, Mcm10, Fignl1, Tmprss13, Cd177, Ckap2, Ptgds, Kif22, Akr1c14, Spc25, Knstrn, Steap4, Pola2, Foxm1, Amh, Nusap1,
Rpl6, Aspm, Tacr3, Heyl, Cdh3, Gchfr, Lhfpl2, Shcbp1, Zfyve28, Dsc2, Igsf9b, Diaph3, Six5, Vwde, H2ac10, Aqp12, Slc24a5, Stk32c, Abcb5, Pcna, Syt13, Ube2c, Ren1, Rps8, Lmnb1,
Cks1b, Lig1, Clca3a1, Hmgn2, Edar, Grem2, Kif18b, Tcf19, Cdt1, H2bc12, Tk1, Metrn, H4c17, Fbxo5, Fshr, H2ac20, H3c13, Pimreg, Kif2c, Cracd, Cenpi, Kif15, Ulbp1, Arhgef17, Cdc6,
Fbxw17, Topbp1, Pbk, H3c11, Zwilch, Plk1, Mybl2, Rgcc, Rps26, Rfc2, Cdc25b, Brca1, H3c7, E2f6, E2f1, Adamts16, Pla2g5, Kif11, Maz, Lrrc17, Stil, Ncaph, Dzip1l, Tpx2, Ankle1,
Tead2, Kif23, Slc4a4, Aurka, Lmnb2, Ldha, Tubb2b, Cldn1, Ticrr, Gtse1, H2bc8, H2bc18, H2bc6, H2bc13, Jpt2, Gsg1l, Dut, Mcm2, Macroh2a2, Incenp, Ccnb1, Ccna2, Masp1, Cdca3, Kifc1,
Cdkn2c, Rfc3, Wdr76, Arhgdig, Rbl1, Rpl37, Iqgap3, Smyd3, Tyms, Sgo1, H4c6, H4c9, Prim1, Birc5, Bub1, Cdc20, Hjurp, H3c4, H4c12, Kntc1, Akr1cl, Ung, H3c3, H2ac12, Sbk1,
Pif1, H3c15, Aurkb, Phex, Dlgap5, Rps19, Cdca2, Mcrip2, Rpl36a, Wnt6, Hsd17b3, Rpl24, Rps20, Emilin3, H2az2, Cks2, H2ac6, Nemp1, Slc1a6, Nectin1, Ccnb2, Kcnc2, H2ac7, Gsta2, Sack1d,
Glis2, Smc2, Top2a, Ncapg, Spata21, Cdc25c, Prc1, H1f3, Nsl1, Melk, Cdk1, Tgfa, Slitrk5, Timeless, H2bc3, Pmf1, HIST1H2AP, Rpl3-ps1, H2bc11, Haus5, Rnaseh2c, Atad2, Nek2, Arhgef39, Ect2,
Mcm6, Skp2, Depdc1b, H3c2, Bub1b, Adcyap1r1, Cdk5rap2, Ripor2, Foxs1, Lemd1, H2ac21, Anln, Rps17, Pole, Dsg2, Ky, H2ac4, H3c6, H4c8, Gask1a, Defb42, H3c8, Kif4, H2bc7, Lgals7,
Mcm5, Zfp41, H4c4, Knl1, Ska3, H2ac15, Rpl37rt, Pafah1b3, H1f4, Mcf2l, Spag5, H4c2, Cdca8, H2ac13, Cenpa, H4c1, Nnat, Dsn1, Plbd1, Cdc7, E2f7, Stra6, Cit, Stmn1, Cntn4

Set: Thyroid Hormone Neonatal Testis GSE117157 1
Study: GSE117157
